Organism: Homo sapiens
Source: CM4AI KOLF21J CRISPRi Gene Perturbation Atlas, Harmonizome

Up-regulated genes (232):
AADACL3, ABCB10, ABHD18, ABHD2, ACOT1, ADAMTSL5, ADM5, ALOX15B, AMER3, APOA5, APOE, AQP3, ARHGAP28, ARSK, ART1, ASAH1, ASB9, ASIC1, ATAT1, BCO1, BMP3, BPI, BPIFB1, C13orf46, C1orf210,
C2orf66, C9orf57, CACNG2, CAPN14, CAPN9, CCDC83, CCNB3, CD5L, CD8B2, CDK5R2, CEACAM20, CFAP184, CFAP47, CGB7, CHKA, CHRND, CLCA4, CLDN9, CLHC1, CNNM3, CNTNAP2, CPED1, CSNK2B, CTSS, CUL4A,
CX3CL1, DAO, DDIAS, DEK, DNAAF19, DYDC1, DYNC2I1, EDDM3A, EEF1D, EFCAB3, EIF4A2, ENPP6, EPN1, ERVV-2, ETV3L, EXOC1, EXOC3L4, F2RL3, FBP2, FGF10, FSIP1, GALP, GCM2, GCSH, GH1,
GLYCTK, GMFG, GMPPA, GRP, GSTT4, HBA1, HES7, HLA-DPA1, HNF1A, HSF4, IFI16, IFIT1B, IL22RA1, IL9R, ITGB2, KCNA2, KCNA7, KCNAB3, KRCC1, KSR2, LANCL3, LGI1, LMOD3, LRRC43, LRRC56,
LRRC72, LRTM3, LY6K, MAB21L4, MAGED4, MAGEE1, MIGA1, MKNK2, MPIG6B, MPP4, MR1, MRGPRX2, MYBPC1, MYSM1, MZT2B, NBPF15, NDUFA1, NDUFB7, NDUFB8, NEDD8, NEUROG3, NHLRC4, NMBR, NMUR2, NPAS4,
NPIPA8, NPIPB8, NR3C1, NRBF2, NT5E, NTRK1, OAZ3, OR1M1, OR51B5, OR51L1, PANO1, PAX7, PDCL2, PGAM2, PGC, PGM5, PIK3R6, PIWIL1, PLK5, POTEE, PPP1R2, PPP1R27, PRDM1, PRR29, PTBP1,
PXT1, QARS1, RAB21, RAB40A, RACK1, RAPGEF1, RASAL3, RGPD3, RGS11, RGS21, RNASE6, RP1, RPL10, RPL34, RPL36, RPL8, RPLP2, RPP25, RPS18, RPS28, RPS29, RPS5, RPSA, SATB1, SEC14L3,
SEPTIN12, SERPINB2, SF3B1, SHOX2, SIDT1, SIGLECL1, SIX3, SLC11A1, SLC25A6, SLC28A2, SLC32A1, SLC35F6, SLC52A1, SLC7A4, SNRPB2, SPAM1, SPINT4, SPPL2B, SSTR5, STEAP4, STING1, STX1A, SULT1C3, SYNC, TACSTD2,
TAS2R50, TDRD6, TEX12, THAP8, TIGD3, TLR8, TM2D3, TM4SF19, TM9SF3, TMEM114, TMPRSS11F, TPPP3, TPT1, TPTE, TRIM74, TRPC5OS, TTC16, TTC29, TTLL2, UBXN11, UCP3, UGT2B4, UTS2R, VSIG10, VWA2,
ZBED6, ZBTB11, ZC3H12B, ZNF311, ZNF423, ZNF556, ZNF580

Silenced gene: COX11
